# CRCGN011_HEPG2_24H:L07

Organism: Homo sapiens
Source: Harmonizome dataset Carcinogenome Chemical Perturbation Carcinogenicity Signatures
Set type: small molecule perturbation
Association: gene-small molecule perturbation associations by differential expression of gene following small molecule perturbation
Measurement: gene expression by L1000 assay

4,4'-thiodianiline 40.0 um perturbation at 24 h in HEPG2 (Carcinogenome)

Increased expression (54):
CIAO3, E2F2, MLLT11, HERC6, NUDT9, NOTCH1, CHMP6, CSK, STIMATE, AMDHD2, ABCC5, PPP1R13B, PPARG, MYLK, CARMIL1, P4HTM, CTSL, LCN2, GPATCH8, VAV3, GPER1, SIRT3, CHN1, RNF167, TIAM1,
COL11A1, ZNF589, DYRK3, RRS1, EDEM1, ERCC5, DNAJB2, CLCN7, AMN, MYBPC3, EVL, UNC119, NAT9, WDR6, PTP4A3, RHOG, TUT1, HSPA1A, MAN2B2, MORN1, MBD1, VSTM4, MNMIP1, PTPN6, SGSH,
SNX15, FASTKD5, NT5C, COPZ2

Decreased expression (98):
- CDC20 (cell division cycle 20)
- MRPS2 (mitochondrial ribosomal protein S2)
- YTHDF1 (YTH N6-methyladenosine RNA binding protein F1)
- HSD17B11 (hydroxysteroid 17-beta dehydrogenase 11)
- POLR2I (RNA polymerase II subunit I)
- DNM1L (dynamin 1L)
- GDF15 (growth differentiation factor 15)
- CASP7 (caspase 7)
- TUBB6 (tubulin beta 6 class V)
- ST6GALNAC2 (ST6 N-acetylgalactosaminide alpha-2,6-sialyltransferase 2)
- TLCD3A (TLC domain containing 3A)
- MAP7 (microtubule associated protein 7)
- CD320 (CD320 molecule)
- CCNB2 (cyclin B2)
- ADI1 (acireductone dioxygenase 1)
- HMGCS1 (3-hydroxy-3-methylglutaryl-CoA synthase 1)
- GNAS (GNAS complex locus)
- TCERG1 (transcription elongation regulator 1)
- TBCB (tubulin folding cofactor B)
- CAPNS1 (calpain small subunit 1)
- DNAJA3 (DnaJ heat shock protein family (Hsp40) member A3)
- GNA11 (G protein subunit alpha 11)
- TMEM147 (transmembrane protein 147)
- CDKN3 (cyclin dependent kinase inhibitor 3)
- PGM1 (phosphoglucomutase 1)
- COX6B1 (cytochrome c oxidase subunit 6B1)
- NABP1 (nucleic acid binding protein 1)
- ZNF571 (zinc finger protein 571)
- RPE65 (retinoid isomerohydrolase RPE65)
- DUSP11 (dual specificity phosphatase 11)
- CPVL (carboxypeptidase vitellogenic like)
- PCDHGA8 (protocadherin gamma subfamily A, 8)
- PRKAA1 (protein kinase AMP-activated catalytic subunit alpha 1)
- SEMG2 (semenogelin 2)
- DAZL (deleted in azoospermia like)
- GTF2E2 (general transcription factor IIE subunit 2)
- SLC25A31 (solute carrier family 25 member 31)
- RAP1GAP2 (RAP1 GTPase activating protein 2)
- RGPD2 (RANBP2 like and GRIP domain containing 2)
- GET1 (guided entry of tail-anchored proteins factor 1)
- NUP155 (nucleoporin 155)
- DGKE (diacylglycerol kinase epsilon)
- LDHAL6B (lactate dehydrogenase A like 6B)
- ANKRD27 (ankyrin repeat domain 27)
- LSM14A (LSM14A mRNA processing body assembly factor)
- CHEK1 (checkpoint kinase 1)
- SLC4A8 (solute carrier family 4 member 8)
- DDX43 (DEAD-box helicase 43)
- PEDS1 (plasmanylethanolamine desaturase 1)
- MANEA (mannosidase endo-alpha)
- HIPK3 (homeodomain interacting protein kinase 3)
- SF3B5 (splicing factor 3b subunit 5)
- NKX2-2 (NK2 homeobox 2)
- UBE2S (ubiquitin conjugating enzyme E2 S)
- PTTG1 (PTTG1 regulator of sister chromatid separation, securin)
- PCDHB3 (protocadherin beta 3)
- ZNF345 (zinc finger protein 345)
- PSMD8 (proteasome 26S subunit, non-ATPase 8)
- CATSPERG (catsper channel auxiliary subunit gamma)
- ACTA1 (actin alpha 1, skeletal muscle)
- SEMG1 (semenogelin 1)
- PCDHA9 (protocadherin alpha 9)
- GABRA6 (gamma-aminobutyric acid type A receptor subunit alpha6)
- ZNF780A (zinc finger protein 780A)
- DCAF17 (DDB1 and CUL4 associated factor 17)
- TEP1 (telomerase associated protein 1)
- TCEANC2 (transcription elongation factor A N-terminal and central domain containing 2)
- SNX16 (sorting nexin 16)
- RGPD8 (RANBP2 like and GRIP domain containing 8)
- PRDM13 (PR/SET domain 13)
- ELP5 (elongator acetyltransferase complex subunit 5)
- CGRRF1 (cell growth regulator with ring finger domain 1)
- ZFP30 (ZFP30 zinc finger protein)
- KCNV2 (potassium voltage-gated channel modifier subfamily V member 2)
- MSTN (myostatin)
- KLHL12 (kelch like family member 12)
- ZNF780B (zinc finger protein 780B)
- TSC22D1 (TSC22 domain family member 1)
- PSMC1 (proteasome 26S subunit, ATPase 1)
- CNGA3 (cyclic nucleotide gated channel subunit alpha 3)
- NUS1 (NUS1 dehydrodolichyl diphosphate synthase subunit)
- SPAG6 (sperm associated antigen 6)
- TBX2 (T-box transcription factor 2)
- GCH1 (GTP cyclohydrolase 1)
- DIXDC1 (DIX domain containing 1)
- TTLL7 (tubulin tyrosine ligase like 7)
- MTRF1L (mitochondrial translation release factor 1 like)
- MED21 (mediator complex subunit 21)
- ASCL2 (achaete-scute family bHLH transcription factor 2)
- ZNF391 (zinc finger protein 391)
- CRISP2 (cysteine rich secretory protein 2)
- ZBTB33 (zinc finger and BTB domain containing 33)
- ZNF529 (zinc finger protein 529)
- LIN37 (lin-37 DREAM MuvB core complex component)
- CCT7 (chaperonin containing TCP1 subunit 7)
- STAM2 (signal transducing adaptor molecule 2)
- EDEM3 (ER degradation enhancing alpha-mannosidase like protein 3)
- PNLIPRP2 (pancreatic lipase related protein 2 (gene/pseudogene))
